# CPC006 RMUGS 6H-BRD-K45399554-10.0

Organism: Homo sapiens
Source: Enrichr library LINCS L1000 Chem Pert
Set type: genes differentially expressed after treatment with a drug or compound
Resource: https://clue.io/

Up-regulated or higher (50):
- ABL1 (ABL proto-oncogene 1, non-receptor tyrosine kinase)
- ACOX1 (acyl-CoA oxidase 1)
- ADCY2 (adenylate cyclase 2)
- ADH5 (alcohol dehydrogenase 5 (class III), chi polypeptide)
- AFM (afamin)
- AK2 (adenylate kinase 2)
- AKAP13 (A-kinase anchoring protein 13)
- ALMS1 (ALMS1 centrosome and basal body associated protein)
- AMDHD2 (amidohydrolase domain containing 2)
- AOAH (acyloxyacyl hydrolase)
- APOE (apolipoprotein E)
- APOOL (apolipoprotein O like)
- ASRGL1 (asparaginase and isoaspartyl peptidase 1)
- ASS1 (argininosuccinate synthase 1)
- ATXN2L (ataxin 2 like)
- BOP1 (BOP1 ribosomal biogenesis factor)
- C2CD5 (C2 calcium dependent domain containing 5)
- C6orf62 (chromosome 6 open reading frame 62)
- CAT (catalase)
- CCL25 (C-C motif chemokine ligand 25)
- CD58 (CD58 molecule)
- CENPN (centromere protein N)
- CEP104 (centrosomal protein 104)
- CEP83 (centrosomal protein 83)
- CLDN7 (claudin 7)
- COMMD4 (COMM domain containing 4)
- CPS1 (carbamoyl-phosphate synthase 1)
- CPSF7 (cleavage and polyadenylation specific factor 7)
- DEXI (Dexi homolog)
- DHRS12 (dehydrogenase/reductase 12)
- DIAPH1 (diaphanous related formin 1)
- DPT (dermatopontin)
- DSN1 (DSN1 component of MIS12 kinetochore complex)
- DYRK2 (dual specificity tyrosine phosphorylation regulated kinase 2)
- FYN (FYN proto-oncogene, Src family tyrosine kinase)
- GABBR2 (gamma-aminobutyric acid type B receptor subunit 2)
- GPATCH8 (G-patch domain containing 8)
- ITFG1 (integrin alpha FG-GAP repeat containing 1)
- LAGE3 (L antigen family member 3)
- MVB12B (multivesicular body subunit 12B)
- NOTCH1 (notch receptor 1)
- NTRK2 (neurotrophic receptor tyrosine kinase 2)
- PHGDH (phosphoglycerate dehydrogenase)
- PPIG (peptidylprolyl isomerase G)
- PRY (PTPN13 like Y-linked)
- TBKBP1 (TBK1 binding protein 1)
- TNFRSF25 (TNF receptor superfamily member 25)
- TRIM13 (tripartite motif containing 13)
- ZNF813 (zinc finger protein 813)
- ZNF821 (zinc finger protein 821)

Down-regulated or lower (57):
- ABCA1 (ATP binding cassette subfamily A member 1)
- ACTL7A (actin like 7A)
- ADCY9 (adenylate cyclase 9)
- ARMH3 (armadillo like helical domain containing 3)
- BNC2 (basonuclin zinc finger protein 2)
- BNIP3 (BCL2 interacting protein 3)
- CAPG (capping actin protein, gelsolin like)
- CLCNKB (chloride voltage-gated channel Kb)
- CLEC16A (C-type lectin domain containing 16A)
- CPOX (coproporphyrinogen oxidase)
- CUL9 (cullin 9)
- CYP1A2 (cytochrome P450 family 1 subfamily A member 2)
- DDX60 (DExD/H-box helicase 60)
- DNMT1 (DNA methyltransferase 1)
- DYNC1LI2 (dynein cytoplasmic 1 light intermediate chain 2)
- EDA2R (ectodysplasin A2 receptor)
- ENDOU (endonuclease, poly(U) specific)
- ENOPH1 (enolase-phosphatase 1)
- FASTKD5 (FASTK mitochondrial RNA regulator 5)
- FBXO11 (F-box protein 11)
- FGF14 (fibroblast growth factor 14)
- IDUA (alpha-L-iduronidase)
- IFT74 (intraflagellar transport 74)
- ITCH (itchy E3 ubiquitin protein ligase)
- ITSN1 (intersectin 1)
- KCNN4 (potassium calcium-activated channel subfamily N member 4)
- MAP4K5 (mitogen-activated protein kinase kinase kinase kinase 5)
- NALF2 (NALCN channel auxiliary factor 2)
- NPAS2 (neuronal PAS domain protein 2)
- NPEPL1 (aminopeptidase like 1)
- NPRL3 (NPR3 like, GATOR1 complex subunit)
- OR1D2 (olfactory receptor family 1 subfamily D member 2)
- PDE4DIP (phosphodiesterase 4D interacting protein)
- PGAM1 (phosphoglycerate mutase 1)
- PKLR (pyruvate kinase L/R)
- PLXDC1 (plexin domain containing 1)
- PLXNA1 (plexin A1)
- PLXNB2 (plexin B2)
- PNOC (prepronociceptin)
- PODNL1 (podocan like 1)
- PPIA (peptidylprolyl isomerase A)
- PPP1R14B (protein phosphatase 1 regulatory inhibitor subunit 14B)
- PTMA (prothymosin alpha)
- RENBP (renin binding protein)
- RFX1 (regulatory factor X1)
- RHOV (ras homolog family member V)
- RNF19A (ring finger protein 19A, RBR E3 ubiquitin protein ligase)
- RPAIN (RPA interacting protein)
- RPL18 (ribosomal protein L18)
- SERPINB13 (serpin family B member 13)
- SFRP1 (secreted frizzled related protein 1)
- SOS2 (SOS Ras/Rho guanine nucleotide exchange factor 2)
- SPIDR (scaffold protein involved in DNA repair)
- TJAP1 (tight junction associated protein 1)
- TMEM161A (transmembrane protein 161A)
- TRPM3 (transient receptor potential cation channel subfamily M member 3)
- ZNF148 (zinc finger protein 148)
